Organism: Homo sapiens
Source: Enrichr library Proteomics Drug Atlas 2023
Set type: proteins whose abundance changes after treatment with a compound
Resource: https://www.nature.com/articles/s41587-022-01539-0

Up-regulated or higher (146):
- KLHL2 (kelch like family member 2)
- AURKAIP1 (aurora kinase A interacting protein 1)
- CDKN1B (cyclin dependent kinase inhibitor 1B)
- SPIRE1 (spire type actin nucleation factor 1)
- ENO1 (enolase 1)
- NAV1 (neuron navigator 1)
- NHSL1 (NHS like 1)
- BBS9 (Bardet-Biedl syndrome 9)
- VWA1 (von Willebrand factor A domain containing 1)
- ALMS1 (ALMS1 centrosome and basal body associated protein)
- CCAR2 (cell cycle and apoptosis regulator 2)
- H1-2 (H1.2 linker histone, cluster member)
- FAM89A (family with sequence similarity 89 member A)
- PLEKHJ1 (pleckstrin homology domain containing J1)
- NDFIP1 (Nedd4 family interacting protein 1)
- CEP55 (centrosomal protein 55)
- ANP32A (acidic nuclear phosphoprotein 32 family member A)
- HSF2 (heat shock transcription factor 2)
- H1-5 (H1.5 linker histone, cluster member)
- PTCD2 (pentatricopeptide repeat domain 2)
- RAP1GAP2 (RAP1 GTPase activating protein 2)
- MINDY4 (MINDY lysine 48 deubiquitinase 4)
- SYTL4 (synaptotagmin like 4)
- SUV39H1 (SUV39H1 histone lysine methyltransferase)
- TRAIP (TRAF interacting protein)
- DPYSL4 (dihydropyrimidinase like 4)
- IFT70B (intraflagellar transport 70B)
- TCHP (trichoplein keratin filament binding)
- SATB1 (SATB homeobox 1)
- WEE1 (WEE1 G2 checkpoint kinase)
- NFE2L3 (NFE2 like bZIP transcription factor 3)
- DONSON (DNA replication fork stabilization factor DONSON)
- MBIP (MAP3K12 binding inhibitory protein 1)
- SLC19A2 (solute carrier family 19 member 2)
- RHOBTB3 (Rho related BTB domain containing 3)
- RNF6 (ring finger protein 6)
- ZNF799 (zinc finger protein 799)
- PRAME (PRAME nuclear receptor transcriptional regulator)
- SHQ1 (SHQ1, H/ACA ribonucleoprotein assembly factor)
- CREG1 (cellular repressor of E1A stimulated genes 1)
- RFXAP (regulatory factor X associated protein)
- ARHGEF4 (Rho guanine nucleotide exchange factor 4)
- HMGN4 (high mobility group nucleosomal binding domain 4)
- CCDC170 (coiled-coil domain containing 170)
- ARL4C (ARF like GTPase 4C)
- PDE5A (phosphodiesterase 5A)
- LTN1 (listerin E3 ubiquitin protein ligase 1)
- FAM171A1 (family with sequence similarity 171 member A1)
- RAD51 (RAD51 recombinase)
- FAM13A (family with sequence similarity 13 member A)
- PPP2R3A (protein phosphatase 2 regulatory subunit B''alpha)
- FSTL1 (follistatin like 1)
- KIAA1958 (KIAA1958)
- NES (nestin)
- EEF2KMT (eukaryotic elongation factor 2 lysine methyltransferase)
- SOX4 (SRY-box transcription factor 4)
- SLC25A39 (solute carrier family 25 member 39)
- RASSF2 (Ras association domain family member 2)
- NOVA1 (NOVA alternative splicing regulator 1)
- RPL10 (ribosomal protein L10)
- BIRC5 (baculoviral IAP repeat containing 5)
- HMGCR (3-hydroxy-3-methylglutaryl-CoA reductase)
- IFFO1 (intermediate filament family orphan 1)
- SEMA6B (semaphorin 6B)
- ZNF561 (zinc finger protein 561)
- ABAT (4-aminobutyrate aminotransferase)
- LAMA5 (laminin subunit alpha 5)
- METTL17 (methyltransferase like 17)
- EPB41L4B (erythrocyte membrane protein band 4.1 like 4B)
- CCDC112 (coiled-coil domain containing 112)
- BMPR1B (bone morphogenetic protein receptor type 1B)
- HELB (DNA helicase B)
- MIIP (migration and invasion inhibitory protein)
- KLF10 (KLF transcription factor 10)
- ACVR1B (activin A receptor type 1B)
- MAST1 (microtubule associated serine/threonine kinase 1)
- MANEAL (mannosidase endo-alpha like)
- RGN (regucalcin)
- PUS10 (pseudouridine synthase 10)
- TEX15 (testis expressed 15, meiosis and synapsis associated)
- LRFN1 (leucine rich repeat and fibronectin type III domain containing 1)
- XIRP2 (xin actin binding repeat containing 2)
- ZNF724 (zinc finger protein 724)
- ADAT2 (adenosine deaminase tRNA specific 2)
- ZNF511 (zinc finger protein 511)
- SCARA3 (scavenger receptor class A member 3)
- NKAP (NFKB activating protein)
- DMD (dystrophin)
- MRFAP1 (Morf4 family associated protein 1)
- RABIF (RAB interacting factor)
- MTRF1 (mitochondrial translation release factor 1)
- SGSH (N-sulfoglucosamine sulfohydrolase)
- CPLANE1 (ciliogenesis and planar polarity effector complex subunit 1)
- MAP3K6 (mitogen-activated protein kinase kinase kinase 6)
- ZNF771 (zinc finger protein 771)
- RNF145 (ring finger protein 145)
- FAM76A (family with sequence similarity 76 member A)
- MNT (MAX network transcriptional repressor)
- CDON (cell adhesion associated, oncogene regulated)
- R3HDM2 (R3H domain containing 2)
- FADS1 (fatty acid desaturase 1)
- VWA5B2 (von Willebrand factor A domain containing 5B2)
- NDST1 (N-deacetylase and N-sulfotransferase 1)
- NAP1L1 (nucleosome assembly protein 1 like 1)
- FAU (FAU ubiquitin like and ribosomal protein S30 fusion)
- GTF2IRD1 (GTF2I repeat domain containing 1)
- ABLIM3 (actin binding LIM protein family member 3)
- UBE3D (ubiquitin protein ligase E3D)
- GOLGA4 (golgin A4)
- FAAP100 (FA core complex associated protein 100)
- TTLL4 (tubulin tyrosine ligase like 4)
- SET (SET nuclear proto-oncogene)
- CSNK1D (casein kinase 1 delta)
- FBXL3 (F-box and leucine rich repeat protein 3)
- ZNF587B (zinc finger protein 587B)
- G2E3 (G2/M-phase specific E3 ubiquitin protein ligase)
- CCDC97 (coiled-coil domain containing 97)
- SLC3A2 (solute carrier family 3 member 2)
- SVBP (small vasohibin binding protein)
- LRRC45 (leucine rich repeat containing 45)
- CDK10 (cyclin dependent kinase 10)
- MITD1 (microtubule interacting and trafficking domain containing 1)
- FIZ1 (FLT3 interacting zinc finger 1)
- RNF34 (ring finger protein 34)
- RNF8 (ring finger protein 8)
- ACTBL2 (actin beta like 2)
- ANKRD46 (ankyrin repeat domain 46)
- FAM199X (family with sequence similarity 199, X-linked)
- TYRO3 (TYRO3 protein tyrosine kinase)
- VMA22 (vacuolar ATPase assembly factor VMA22)
- DNAJC6 (DnaJ heat shock protein family (Hsp40) member C6)
- DCLRE1A (DNA cross-link repair 1A)
- SEZ6L2 (seizure related 6 homolog like 2)
- RAD54L (RAD54 like)
- ASH1L (ASH1 like histone lysine methyltransferase)
- TMEM131L (transmembrane 131 like)
- HSPBAP1 (HSPB1 associated protein 1)
- DNAJB5 (DnaJ heat shock protein family (Hsp40) member B5)
- COA5 (cytochrome c oxidase assembly factor 5)
- PIP (prolactin induced protein)
- RAB6B (RAB6B, member RAS oncogene family)
- RNASET2 (ribonuclease T2)
- ANP32E (acidic nuclear phosphoprotein 32 family member E)
- PIK3C2B (phosphatidylinositol-4-phosphate 3-kinase catalytic subunit type 2 beta)
- TSPYL4 (TSPY like 4)
- PLAUR (plasminogen activator, urokinase receptor)

Down-regulated or lower (148):
ABHD3, ADIRF, ALS2CL, AMACR, ANAPC11, APOE, ARG2, ART5, ASNSD1, ATG2A, ATP7A, ATP9A, AZGP1, B3GNT3, BLOC1S1, CCDC66, CCN2, CCND3, CDC42EP3, CENPH, CETN1, CNKSR1, CRYM, CSTF2, CUTA,
DAP, DAPK1, DBNL, DENND1A, DES, DHRS1, DNAH1, EDEM2, FBXO31, FEM1C, FLNB, FNIP1, GALNT4, GCH1, GDF15, GID8, HBA1, HDAC5, HGH1, HRH1, HSPA8, HYKK, JRKL, KBTBD8, KCTD20,
KDELR1, KDELR3, KMT2B, LGALS1, LYSMD2, MAN2C1, MAPK12, MCRIP1, MFF, MFSD6, MGMT, MIF, MRPL12, MRPL50, MXRA7, MYCBP, NCBP2AS2, NEB, NEDD4, NENF, NOL3, NR1D2, NTAN1, NUCB1, NUCB2,
NXT2, OGFOD3, PCBD1, PCBD2, PCMTD2, PCNX1, PFDN1, PFDN6, PGPEP1, PIH1D1, PPFIBP1, PPIC, PPP1R11, PPP1R15B, PRKCH, PTRHD1, PTS, PUDP, RAET1G, RBMXL2, RCAN1, RERE, RGL3, RPGRIP1L, RPLP2,
S100A11, S100A14, S100A6, SBSN, SCAP, SCYL3, SEPTIN5, SERPINE1, SH2B2, SLC25A36, SOCS2, SPPL2A, SRD5A3, SRI, SS18, SUCLG2, TAF11, TFPT, TIMM10, TM7SF2, TMOD2, TMPO, TMSB10, TNKS2, TOM1L2,
TOMM5, TP53I3, TPM1, TPM2, TPM4, TPST1, TRAPPC2, TXN2, TXNDC15, UBE2F, UQCRFS1, USP45, USP48, VAMP4, VPS37C, ZBED6, ZFP36L1, ZNF276, ZNF385B, ZNF516, ZNF646, ZNF776, ZNRD2

Gene set: 3-Benzotriazol-propionic Acid
